AA-45-AA67_1uM
Homo sapiens, Harmonizome dataset NIBR DRUG-seq U2OS MoA Box Gene Expression Profiles

Dose=1uM, Fluorouracil, thymidylate synthase targeting TYMS (Novartis, 3385)

Link: https://pubchem.ncbi.nlm.nih.gov/compound/3385
Set type: drug perturbation
Association: gene-drug perturbation associations by differential expression of gene following drug perturbation
Measurement: gene expression by RNA-seq

Increased expression (4):
UBC, RPL18, RPS5, SHISA7

Decreased expression (9):
MAGEA8 ARF6 BZW1 RTRAF ARL8A CNIH4 PRKAR1A STX2 TNPO3
